# CRCGN015_MCF10A_48H:F06

Organism: Homo sapiens
Source: Harmonizome dataset Carcinogenome Chemical Perturbation Carcinogenicity Signatures
Set type: small molecule perturbation
Association: gene-small molecule perturbation associations by differential expression of gene following small molecule perturbation
Measurement: gene expression by L1000 assay

BRD-K63993117 11.39 um perturbation at 48 h in MCF10A (Carcinogenome)

Increased expression (160):
AMDHD2 DNAJB2 WIF1 TBC1D10C ZBTB32 CXCR4 POLG2 B3GAT3 METTL25B ARF5 POMGNT1 SH3GLB2 PSMD3 YIPF2 FXR2 SCT BCS1L MVD HMGXB4 ENTPD2 USP18 ARFIP1 CADM4 HOXB3 INTS3
TOMM22 POP5 NLRP2B MED15 KDM1A MED24 MFHAS1 ZNF282 GZMH IL2RB CDKN2B TRIM25 NT5C OPA3 TSR2 HDHD5 TNRC6B PKIG PYCR1 DUSP14 AP1B1 CLCN3 NOC2L ASCC2 KRI1
RFXAP CNPPD1 APOBEC3F MYO18A ZNF205 ACBD4 FBRS GIPC1 SDK2 CXCL13 CGB8 AIM2 DCTN3 PCGF2 SPOUT1 TTC38 CLSTN3 PSD4 FIS1 MSX1 SLC25A11 SLC25A4 KAT5 ALKBH4 BCL7C
FGF17 PMM1 AMN IBSP FGGY CRTAM ZNF443 TOMM40 ENOSF1 ATAD3A YBX3 C1QA TPPP TBX19 RCE1 PTCD1 BORCS6 PDCD1 S100A14 CYTH3 GTF2E2 TRAPPC8 EZH2 LAIR2 PDLIM1
DROSHA PPIE ABL1 GALK1 BBS1 ELOA PAGR1 NPM3 ODF2 PCYT2 RLF ZNF646 DNAJC24 PCTP CDK2AP1 LSM2 FAHD2A PRPF18 HPS4 GPR18 KCTD7 BNIP3L RAB17 CMTR1 ALG6
TIPRL THRAP3 CD247 BIRC7 ZNF212 NOL11 CLCA1 CALCOCO2 PTGDS SOCS3 NUP205 GCLC HNRNPUL2 TOM1L1 CLDN4 DGCR6L P3H3 ECSIT MPC2 NFIX CCDC86 DDR1 BRIX1 NPLOC4 THAP7
RBM42 SLC39A1 CHIA PHF11 TNFSF12 GALNT1 UBE4B GRB2 LAG3 PAX9

Decreased expression (96):
- ITFG1 (integrin alpha FG-GAP repeat containing 1)
- OXA1L (OXA1L mitochondrial inner membrane insertase)
- CYCS (cytochrome c, somatic)
- PSMD10 (proteasome 26S subunit, non-ATPase 10)
- HSPA1A (heat shock protein family A (Hsp70) member 1A)
- MAP4K4 (mitogen-activated protein kinase kinase kinase kinase 4)
- MT2A (metallothionein 2A)
- NLRP4 (NLR family pyrin domain containing 4)
- RPN1 (ribophorin I)
- NUDT9 (nudix hydrolase 9)
- TMEM204 (transmembrane protein 204)
- THBD (thrombomodulin)
- SMNDC1 (survival motor neuron domain containing 1)
- IMMT (inner membrane mitochondrial protein)
- ALDH7A1 (aldehyde dehydrogenase 7 family member A1)
- TFCP2L1 (transcription factor CP2 like 1)
- IDH2 (isocitrate dehydrogenase (NADP(+)) 2)
- ASAP2 (ArfGAP with SH3 domain, ankyrin repeat and PH domain 2)
- SGK1 (serum/glucocorticoid regulated kinase 1)
- PCNP (PEST proteolytic signal containing nuclear protein)
- CTPS2 (CTP synthase 2)
- CRYZ (crystallin zeta)
- MTFR1 (mitochondrial fission regulator 1)
- CKMT1A (creatine kinase, mitochondrial 1A)
- SARAF (store-operated calcium entry associated regulatory factor)
- NGRN (neugrin, neurite outgrowth associated)
- AIMP2 (aminoacyl tRNA synthetase complex interacting multifunctional protein 2)
- LSM5 (LSM5 homolog, U6 small nuclear RNA and mRNA degradation associated)
- CD24 (CD24 molecule)
- CSF3R (colony stimulating factor 3 receptor)
- FBXL6 (F-box and leucine rich repeat protein 6)
- PMAIP1 (phorbol-12-myristate-13-acetate-induced protein 1)
- GFUS (GDP-L-fucose synthase)
- CDKN1B (cyclin dependent kinase inhibitor 1B)
- AVEN (apoptosis and caspase activation inhibitor)
- NPDC1 (neural proliferation, differentiation and control 1)
- NANS (N-acetylneuraminate synthase)
- STXBP2 (syntaxin binding protein 2)
- RASSF2 (Ras association domain family member 2)
- PDCD4 (programmed cell death 4)
- CFP (complement factor properdin)
- NPY1R (neuropeptide Y receptor Y1)
- GPX7 (glutathione peroxidase 7)
- CSRP2 (cysteine and glycine rich protein 2)
- IGFBP7 (insulin like growth factor binding protein 7)
- IER3 (immediate early response 3)
- ESRRG (estrogen related receptor gamma)
- AOX1 (aldehyde oxidase 1)
- DAPP1 (dual adaptor of phosphotyrosine and 3-phosphoinositides 1)
- ZNF611 (zinc finger protein 611)
- TMX2 (thioredoxin related transmembrane protein 2)
- XPNPEP1 (X-prolyl aminopeptidase 1)
- ZYX (zyxin)
- EEF1A2 (eukaryotic translation elongation factor 1 alpha 2)
- DYSF (dysferlin)
- ACAA1 (acetyl-CoA acyltransferase 1)
- LYRM1 (LYR motif containing 1)
- TOPBP1 (DNA topoisomerase II binding protein 1)
- PIGZ (phosphatidylinositol glycan anchor biosynthesis class Z (Gwada blood group))
- NDUFB4 (NADH:ubiquinone oxidoreductase subunit B4)
- RAP1GAP2 (RAP1 GTPase activating protein 2)
- ACVR1 (activin A receptor type 1)
- WASHC5 (WASH complex subunit 5)
- ARHGEF40 (Rho guanine nucleotide exchange factor 40)
- GMPS (guanosine monophosphate synthase)
- PPARG (peroxisome proliferator activated receptor gamma)
- BABAM2 (BRISC and BRCA1 A complex member 2)
- SLC16A2 (solute carrier family 16 member 2)
- CALM2 (calmodulin 2)
- TAF9 (TATA-box binding protein associated factor 9)
- THBS4 (thrombospondin 4)
- PPCS (phosphopantothenoylcysteine synthetase)
- LPCAT3 (lysophosphatidylcholine acyltransferase 3)
- ITGA5 (integrin subunit alpha 5)
- HERC2 (HECT and RLD domain containing E3 ubiquitin protein ligase 2)
- ARHGEF28 (Rho guanine nucleotide exchange factor 28)
- DHRS3 (dehydrogenase/reductase 3)
- TIPARP (TCDD inducible poly(ADP-ribose) polymerase)
- GINS4 (GINS complex subunit 4)
- ACOT2 (acyl-CoA thioesterase 2)
- PSENEN (presenilin enhancer, gamma-secretase subunit)
- PPP2R3C (protein phosphatase 2 regulatory subunit B''gamma)
- RNF4 (ring finger protein 4)
- HAUS2 (HAUS augmin like complex subunit 2)
- ADGRF5 (adhesion G protein-coupled receptor F5)
- GLT8D2 (glycosyltransferase 8 domain containing 2)
- SLC28A3 (solute carrier family 28 member 3)
- JAK1 (Janus kinase 1)
- TG (thyroglobulin)
- CRABP1 (cellular retinoic acid binding protein 1)
- MKNK2 (MAPK interacting serine/threonine kinase 2)
- CCNL1 (cyclin L1)
- CIAPIN1 (cytokine induced apoptosis inhibitor 1)
- AGTPBP1 (ATP/GTP binding carboxypeptidase 1)
- DDIT4 (DNA damage inducible transcript 4)
- RAB5IF (RAB5 interacting factor)
